LJP006 HS578T 24H-PD-0325901-0.12
Homo sapiens, Enrichr library LINCS L1000 Chem Pert

Set type: genes differentially expressed after treatment with a drug or compound
Resource: https://clue.io/

Up-regulated or higher (87):
- ABHD4 (abhydrolase domain containing 4, N-acyl phospholipase B)
- ACTA1 (actin alpha 1, skeletal muscle)
- ACTC1 (actin alpha cardiac muscle 1)
- ACTG2 (actin gamma 2, smooth muscle)
- AOPEP (aminopeptidase O (putative))
- ARHGEF3 (Rho guanine nucleotide exchange factor 3)
- ARID5B (AT-rich interaction domain 5B)
- ASNS (asparagine synthetase (glutamine-hydrolyzing))
- ASS1 (argininosuccinate synthase 1)
- ATP1B1 (ATPase Na+/K+ transporting subunit beta 1)
- BCAT1 (branched chain amino acid transaminase 1)
- C6orf62 (chromosome 6 open reading frame 62)
- CAP2 (cyclase associated actin cytoskeleton regulatory protein 2)
- CD58 (CD58 molecule)
- CDKN1C (cyclin dependent kinase inhibitor 1C)
- CEBPD (CCAAT enhancer binding protein delta)
- CMAHP (cytidine monophospho-N-acetylneuraminic acid hydroxylase, pseudogene)
- COL11A1 (collagen type XI alpha 1 chain)
- CREG1 (cellular repressor of E1A stimulated genes 1)
- CRISPLD2 (cysteine rich secretory protein LCCL domain containing 2)
- CRYAB (crystallin alpha B)
- CTSH (cathepsin H)
- CYFIP2 (cytoplasmic FMR1 interacting protein 2)
- DCN (decorin)
- DSE (dermatan sulfate epimerase)
- EIF5A (eukaryotic translation initiation factor 5A)
- FBLN1 (fibulin 1)
- FOLR1 (folate receptor alpha)
- GATA6 (GATA binding protein 6)
- GLS (glutaminase)
- GOLGA8A (golgin A8 family member A)
- GSN (gelsolin)
- H2AC6 (H2A clustered histone 6)
- HACD1 (3-hydroxyacyl-CoA dehydratase 1)
- HBB (hemoglobin subunit beta)
- HBD (hemoglobin subunit delta)
- HMOX1 (heme oxygenase 1)
- IFITM1 (interferon induced transmembrane protein 1)
- IGKC (immunoglobulin kappa constant)
- KCNH2 (potassium voltage-gated channel subfamily H member 2)
- LCN2 (lipocalin 2)
- LGALS3 (galectin 3)
- LPIN1 (lipin 1)
- LXN (latexin)
- MAF (MAF bZIP transcription factor)
- MAN1A1 (mannosidase alpha class 1A member 1)
- MARCHF6 (membrane associated ring-CH-type finger 6)
- MBNL2 (muscleblind like splicing regulator 2)
- MIR22HG (MIR22 host gene)
- MKNK2 (MAPK interacting serine/threonine kinase 2)
- MTSS1 (MTSS I-BAR domain containing 1)
- NEAT1 (nuclear paraspeckle assembly transcript 1)
- NUPR1 (nuclear protein 1, transcriptional regulator)
- NXN (nucleoredoxin)
- OLFML3 (olfactomedin like 3)
- PAN2 (poly(A) specific ribonuclease subunit PAN2)
- PDIA5 (protein disulfide isomerase family A member 5)
- PF4 (platelet factor 4)
- PID1 (phosphotyrosine interaction domain containing 1)
- PLAAT3 (phospholipase A and acyltransferase 3)
- PPBP (pro-platelet basic protein)
- PPP1R3C (protein phosphatase 1 regulatory subunit 3C)
- PRKCH (protein kinase C eta)
- PTN (pleiotrophin)
- QPRT (quinolinate phosphoribosyltransferase)
- RBP1 (retinol binding protein 1)
- REEP1 (receptor accessory protein 1)
- RPP38 (ribonuclease P/MRP subunit p38)
- S100A8 (S100 calcium binding protein A8)
- S100A9 (S100 calcium binding protein A9)
- S100P (S100 calcium binding protein P)
- SGCE (sarcoglycan epsilon)
- SH3YL1 (SH3 and SYLF domain containing 1)
- SLC25A4 (solute carrier family 25 member 4)
- SLC26A2 (solute carrier family 26 member 2)
- SLC38A1 (solute carrier family 38 member 1)
- SOX4 (SRY-box transcription factor 4)
- STK26 (serine/threonine kinase 26)
- STK38L (serine/threonine kinase 38 like)
- TENT5A (terminal nucleotidyltransferase 5A)
- TMEM45A (transmembrane protein 45A)
- TOB1 (transducer of ERBB2, 1)
- TSC22D3 (TSC22 domain family member 3)
- VPS28 (VPS28 subunit of ESCRT-I)
- YPEL5 (yippee like 5)
- ZBTB18 (zinc finger and BTB domain containing 18)
- ZIC1 (Zic family zinc finger 1)

Down-regulated or lower (129):
- ASF1B (anti-silencing function 1B histone chaperone)
- ASPH (aspartate beta-hydroxylase)
- ASPM (assembly factor for spindle microtubules)
- ATAD2 (ATPase family AAA domain containing 2)
- AURKB (aurora kinase B)
- AZGP1 (alpha-2-glycoprotein 1, zinc-binding)
- BMP2 (bone morphogenetic protein 2)
- BRCA1 (BRCA1 DNA repair associated)
- CCNA2 (cyclin A2)
- CCND1 (cyclin D1)
- CCNF (cyclin F)
- CDC25A (cell division cycle 25A)
- CDC45 (cell division cycle 45)
- CDC6 (cell division cycle 6)
- CDCA3 (cell division cycle associated 3)
- CDCA4 (cell division cycle associated 4)
- CDK1 (cyclin dependent kinase 1)
- CDK2 (cyclin dependent kinase 2)
- CENPA (centromere protein A)
- CENPU (centromere protein U)
- CEP55 (centrosomal protein 55)
- CKS1B (CDC28 protein kinase regulatory subunit 1B)
- COL4A6 (collagen type IV alpha 6 chain)
- CTNNAL1 (catenin alpha like 1)
- DCK (deoxycytidine kinase)
- DDX3Y (DEAD-box helicase 3 Y-linked)
- DHFR (dihydrofolate reductase)
- DKK1 (dickkopf Wnt signaling pathway inhibitor 1)
- DTL (denticleless E3 ubiquitin protein ligase adapter)
- ECT2 (epithelial cell transforming 2)
- EIF1AY (eukaryotic translation initiation factor 1A Y-linked)
- EREG (epiregulin)
- ESPL1 (extra spindle pole bodies like 1, separase)
- EXO1 (exonuclease 1)
- EZH2 (enhancer of zeste 2 polycomb repressive complex 2 subunit)
- FANCI (FA complementation group I)
- FBXO5 (F-box protein 5)
- FEN1 (flap structure-specific endonuclease 1)
- FOSL1 (FOS like 1, AP-1 transcription factor subunit)
- FOXM1 (forkhead box M1)
- GINS1 (GINS complex subunit 1)
- GINS2 (GINS complex subunit 2)
- GTSE1 (G2 and S-phase expressed 1)
- H2AX (H2A.X variant histone)
- HJURP (Holliday junction recognition protein)
- HMGA1 (high mobility group AT-hook 1)
- ID1 (inhibitor of DNA binding 1)
- IGF2BP3 (insulin like growth factor 2 mRNA binding protein 3)
- JADE2 (jade family PHD finger 2)
- KIF18B (kinesin family member 18B)
- KIF23 (kinesin family member 23)
- KIF4A (kinesin family member 4A)
- LIG1 (DNA ligase 1)
- LMNB2 (lamin B2)
- MAD2L1 (mitotic arrest deficient 2 like 1)
- MCM10 (minichromosome maintenance 10 replication initiation factor)
- MCM2 (minichromosome maintenance complex component 2)
- MCM3 (minichromosome maintenance complex component 3)
- MCM4 (minichromosome maintenance complex component 4)
- MCM5 (minichromosome maintenance complex component 5)
- MCM6 (minichromosome maintenance complex component 6)
- MCM7 (minichromosome maintenance complex component 7)
- MELK (maternal embryonic leucine zipper kinase)
- MKI67 (marker of proliferation Ki-67)
- MSH2 (mutS homolog 2)
- MYBL1 (MYB proto-oncogene like 1)
- NCAPG (non-SMC condensin I complex subunit G)
- NCAPG2 (non-SMC condensin II complex subunit G2)
- NCAPH (non-SMC condensin I complex subunit H)
- NEIL3 (nei like DNA glycosylase 3)
- NEMP1 (nuclear envelope integral membrane protein 1)
- NET1 (neuroepithelial cell transforming 1)
- NETO2 (neuropilin and tolloid like 2)
- NPY1R (neuropeptide Y receptor Y1)
- NT5E (5'-nucleotidase ecto)
- NTRK2 (neurotrophic receptor tyrosine kinase 2)
- NUSAP1 (nucleolar and spindle associated protein 1)
- ORC6 (origin recognition complex subunit 6)
- PBK (PDZ binding kinase)
- PCLAF (PCNA clamp associated factor)
- PCNA (proliferating cell nuclear antigen)
- PHLDA2 (pleckstrin homology like domain family A member 2)
- PLAU (plasminogen activator, urokinase)
- POLD1 (DNA polymerase delta 1, catalytic subunit)
- POLR3K (RNA polymerase III subunit K)
- PRAME (PRAME nuclear receptor transcriptional regulator)
- PRC1 (protein regulator of cytokinesis 1)
- PRKDC (protein kinase, DNA-activated, catalytic subunit)
- RACGAP1 (Rac GTPase activating protein 1)
- RAD51 (RAD51 recombinase)
- RAD51AP1 (RAD51 associated protein 1)
- RANBP1 (RAN binding protein 1)
- RBBP8 (RB binding protein 8, endonuclease)
- RFC3 (replication factor C subunit 3)
- RFC5 (replication factor C subunit 5)
- RNASEH2A (ribonuclease H2 subunit A)
- RRM1 (ribonucleotide reductase catalytic subunit M1)
- RRM2 (ribonucleotide reductase regulatory subunit M2)
- SFRP1 (secreted frizzled related protein 1)
- SHCBP1 (SHC binding and spindle associated 1)
- SLC16A3 (solute carrier family 16 member 3)
- SLC20A1 (solute carrier family 20 member 1)
- SMC4 (structural maintenance of chromosomes 4)
- SNX10 (sorting nexin 10)
- SPAG5 (sperm associated antigen 5)
- SPC25 (SPC25 component of NDC80 kinetochore complex)
- SPDL1 (spindle apparatus coiled-coil protein 1)
- SPP1 (secreted phosphoprotein 1)
- STEAP1 (STEAP family member 1)
- STMN1 (stathmin 1)
- STX1A (syntaxin 1A)
- SUV39H1 (SUV39H1 histone lysine methyltransferase)
- TACC3 (transforming acidic coiled-coil containing protein 3)
- TIMELESS (timeless circadian regulator)
- TK1 (thymidine kinase 1)
- TLR4 (toll like receptor 4)
- TOP2A (DNA topoisomerase II alpha)
- TPX2 (TPX2 microtubule nucleation factor)
- TRIP13 (thyroid hormone receptor interactor 13)
- TRMT5 (tRNA methyltransferase 5)
- TSPAN4 (tetraspanin 4)
- TUBB4B (tubulin beta 4B class IVb)
- TYMS (thymidylate synthetase)
- UBE2C (ubiquitin conjugating enzyme E2 C)
- UBE2S (ubiquitin conjugating enzyme E2 S)
- WNT5A (Wnt family member 5A)
- YKT6 (YKT6 vesicular SNARE protein)
- ZWILCH (zwilch kinetochore protein)
- ZWINT (ZW10 interacting kinetochore protein)
